Organism: Mus musculus
Source: Enrichr library RNAseq Automatic GEO Signatures Mouse
Set type: genes differentially expressed between conditions of a GEO RNA-seq study

Up-regulated or higher (250):
Lpar1, Extl3, Oaf, Tube1, Fbxo17, Kcnd2, Armc1, Gm15896, Ppp1r15b, Wnt10a, Zfp318, Psmb6-ps2, Mvb12a, Slc6a9, Lef1, Ocln, Mfhas1, Clcn5, Unc13a, Tmem65, Klhl23, Anks1, Col4a5, Brsk2, Fzd3,
Ca10, Sema6a, Atf4, Dpagt1, Cib2, Zbtb18, Kctd6, Clk3, Arih2, Rasgef1b, Traf6, Slc6a1, Osgin1, Sema4g, Oxtr, Galnt6, H2ac1, Dtx4, Gprc5b, Bambi, Depdc5, Tspan13, Rbm47, Yars1, BC021767,
Fbxo9, Creb3l2, Gulp1, Htatip2, Cog8, Gm4879, Limch1, Qpctl, Slc44a3, Rap1gap, Asns, Rps19-ps9, B4galnt3, Ppm1k, Tom1l1, Rhobtb3, Hmgcl, Hip1, Ell2, Btbd3, Gprin1, Epb41l5, Rab11fip1, Metap1d, Tspyl2,
Ercc6l, Mpzl2, Dlc1, Rplp0-ps1, Eri2, Coq2, Tmed5, Gpx2-ps1, Dcaf15, Tox3, Aars1, Zfp775, Ptgfrn, Ppp1r9a, Cdk14, Ehf, Aldh1l2, Mest, Map7, Gcfc2, Pigk, Myo1e, Atic, Acsm2, Lias,
Unc13d, D5Ertd579e, Atp6v0b, Hlcs, Rnaset2b, P2rx4, Ipo4, Foxq1, Uqcc2, Pinx1, Galnt5, Gjb1, Clpp, Ulk3, Rab15, Mcm8, Edil3, Slc1a4, Slc7a2, Dsp, Mdh2, Rarb, Sel1l3, Ntn4, Galnt18,
Gm7335, Ifi203, Plpp3, Mrpl35, Mpzl3, Lad1, Dgat1, Jade1, Tmem25, Telo2, Polb, Patj, Eya4, Ddit3, Nr5a2, Znrf3, Zfp449, Vegfa, Slain1, Lrig1, Pdia5, Mllt11, Epas1, Lama3, Flywch2,
Mnd1, Cabyr, Jph1, Fras1, Ilkap, Rbpj, Ckmt1, Ranbp17, Vav3, H3c13, Gpn2, Fat4, Apcdd1, Mlec, Cnn2, Fut8, Rnf43, Gnat2, Armcx3, Gm11854, Stmn3, Marveld2, Tuba4a, Zfp433, Rab36,
Akip1, Hs6st1, Stard10, Stx1b, Simc1, Lmtk3, Mapk11, B3gnt2, Snhg11, Dhrs11, Kif2c, Mios, Anxa3, R3hdm1, Sh3bgr, Bod1, Gars1, Mid2, Cramp1, Gm28557, Xpo7, Il20ra, Cemip, H13, Hook1,
Tmem62, Plcb4, Bmpr1b, Kcnq3, Myh10, Ccdc68, Vamp1, Ndufs3, Pik3r5, Agr2, Spns2, Tceanc2, Ints8, Tmem120a, Gzf1, Rnf216, Vldlr, Tank, Slc2a2, St14, Gm8823, Ttll7, Gtf2a2, Arhgap11a, Mitf,
Gm15446, Med31, Gm5900, Gm5049, Gm18382, Mgat3, Arhgap29, Gm8399, Dhdh, Phgdh, Mogs, Tril, Bpgm, Gm14517, 1110065P20Rik, Tcfl5, Gm5805, Gpc4, Ccdc92, Cdan1, Myo6, Mars1, Cops7b, Abhd17c, Dagla

Down-regulated or lower (250):
3110009E18Rik 4933427G23Rik Abi1 Abtb1 Acbd5 Ace Acvr1c Afap1l2 AI593442 AI597479 Ak3 Akr1c20 Akr1c21 Aldh18a1 Angel2 Anxa11 Anxa2 Apaf1 Atosb Atp1b3 Atp2b4 Bace2 Bcar3 Bicc1 Brd10
Brd3 Brk1 Brwd1 C1qtnf1 C2cd2 C2cd5 Cacnb3 Camsap1 Card11 Cbx6 Ccdc85b Cd47 Cd59a Cdca4 Cdh17 Cemip2 Cep131 Clcn4 Clta Cmtm3 Cntnap3 Cntnap4 Cntrl Col13a1 Col17a1
Cstf2t Cul2 Cyp27a1 Dab2ip Dag1 Dipk2a Dlg5 Dnajc13 Dynlrb1 Efna5 En2 Epc1 Fam107b Fam120b Fbl-ps2 Fkbp7 Fmn1 Fnbp1 Frmd4a Fscn1 Gabpb2 Ginm1 Gm12978 Gm13597 Gm13615
Gm14403 Gm18537 Gm20379 Gm527 Gm5424 Gm5578 Gm6308 Gm7694 Gm8488 Gnai2 Gnaq Grk5 Gtpbp4 Has2 Has3 Hk1 Hmces Hspa14 Igf1r Igfbp1 Igfbp3 Inpp5f Irx3 Itga6 Itgb1
Itgb8 Jmjd1c Kat2b Kat6b-ps1 Kcnrg Kctd2 Kif13a Kri1 Krt6a Larp4b Lmo7 Lrfn4 Map1b Mcl1 Mcrip1 Mdm4-ps Megf9 Miga2 Mindy3 Mink1 Mllt10 Mllt3 Mnt Mrap2 Mrrf
Psap Myh15 NAT6 Ncs1 Ndor1 Nectin1 Nectin3 Nedd4 Nek11 Net1 Ngef Nhsl1 Npas2 Nt5c2 Optn Osbpl5 Osr2 Pagr1b Pakap Pard3 Pcmtd2 Pcsk5 Pdcd4 Pi4ka Pla2g15
Plekhg5 Plin2 Pls3 Plxna1 Plxna2 Pnpla2 Pofut2 Pofut4 Ppfibp2 Prkca Prmt2 Ptch1 Ptgr1 Ptgr3 Pth1r Ptpn14 Ptpn21 Ptprk Ralgds Rapgef3 Rasa3 Rbm3 Rc3h2 Rdh10 Rnf208
RP23-383P11.8 Rps6ka2 Rxra Samd5 Scrn2 Sec14l2 Septin6 Serpine2 Sfxn3 Sgms2 Sh3bp2 Shisa2 Slc1a1 Slc2a6 Slc35c1 Slc35e4 Slc44a2 Slc49a4 Slk Smad6 Smarca2 Smc5 Smim12 Sox9 Spout1
Spsb3 Sptlc3 Sqor Stc1 Stk10 Stk38 Stx2 Stxbp1 Sulf2 Suv39h2 Svil Sybu Tbc1d8 Tgfbr2 Timp4 Tjp2 Tle1 Tmem164 Tmem231 Tmem243 Tmem44 Tnfrsf22 Tnfsf12 Tom1l2 Tpgs1
Tpra1 Tyro3 Ubac1 Uck1 Uhrf2 Urm1 Vamp2 Vav2 Vim Vps13a Vstm2l Washc2 Whamm Wwtr1 Xrn1 Xylb Yme1l1 Zdhhc6 Zeb1 Zfp46 Zfp462 Zfp503 Zfyve21 Zmiz1 Znfx1

Gene list: H2Bg53D Mutation Pdac GSE134864 1
Study: GSE134864
